# AVPR2

Organism: Homo sapiens
Source: Harmonizome dataset LINCS L1000 CMAP CRISPR Knockout Consensus Signatures
Set type: gene perturbation
Association: gene-gene associations by differential expression of gene A following perturbation of gene B
Measurement: gene expression by L1000 assay

arginine vasopressin receptor 2. This gene encodes the vasopressin receptor, type 2, also known as the V2 receptor, which belongs to the seven-transmembrane-domain G protein-coupled receptor (GPCR) superfamily, and couples to Gs thus stimulating adenylate cyclase. The subfamily that includes the V2 receptor, the V1a and V1b vasopressin receptors, the oxytocin receptor, and isotocin and mesotocin receptors in non-mammals, is well conserved, though several members signal via other G proteins. All bind similar cyclic nonapeptide hormones. The V2 receptor is expressed in the kidney tubule, predominantly in the distal convoluted tubule and collecting ducts, where its primary property is to respond to the pituitary hormone arginine vasopressin (AVP) by stimulating mechanisms that concentrate the urine and maintain water homeostasis in the organism. When the function of this gene is lost, the disease Nephrogenic Diabetes Insipidus (NDI) results. The V2 receptor is also expressed outside the kidney although its tissue localization is uncertain. When these 'extrarenal receptors' are stimulated by infusion of a V2 selective agonist (dDAVP), a variety of clotting factors are released into the bloodstream. The physiologic importance of this property is not known - its absence does not appear to be detrimental in NDI patients. The gene expression has also been described in fetal lung tissue and lung cancer associated with alternative splicing. [provided by RefSeq, Jul 2008] (NCBI Entrez Gene Database, 554)

Increased expression (249):
HERPUD1, KRT19, SLC38A1, G0S2, DHRS2, PDGFC, PHACTR2, CSRP3, PEG10, EGR1, BTG2, DUSP5, CPM, CILP, SFRP4, KRT23, AZGP1, H2BC12, SLC24A3, CXCL9, AKR1C3, CXCL10, ALDH1A1, ARHGAP29, MEIS2,
SSBP2, ABHD3, CHIC2, HHEX, CCNG2, VTCN1, CREB1, NBPF10, SPRY1, CCND2, KRT18, ASPN, CTSH, POSTN, STK26, MGP, DEPTOR, CPB1, TPSAB1, COL14A1, RHOB, H1-2, SQLE, AMIGO2, ASNS,
IGFBP5, SNAI2, TMEM135, AEBP1, PCP4, IRS1, MIR22HG, TMT1A, TBC1D9, FBLN1, AKR1C2, TGFB3, POLR2D, MS4A6A, HSPA1A, STC2, APOD, SPARCL1, MYC, KRAS, CUX1, ANXA3, KRT7, GNA11, OSR2,
LRRC17, KMT5B, COL15A1, FABP4, ALDH2, SERPING1, ENC1, SMURF2, ST6GAL1, WASL, DCN, CXCL11, RHOBTB3, TSPYL5, DLG1, TIMP3, NOTCH2, GAS6, SYNE3, COL16A1, NEAT1, ZSCAN18, CPE, RUBCN, SPATS2L,
ZBED2, DNMT1, SH3BP4, CCN2, MS4A4A, PRKCZ, RYBP, TMEM267, ISLR, PLK2, DYNLL1, CLU, S100P, PPM1A, C1QB, PEG3, LAMA2, ZKSCAN1, MNAT1, CHST15, JMJD1C, HPSE, SIX1, PFN2, BLNK,
SERPINF1, BIK, NADK, SUSD6, ELN, BTBD3, ABCB6, CLEC3B, ADIRF, ANPEP, ANKRD12, RIN2, FAM3C, OGT, DLK1, FKBP1B, AKR1C1, KANK2, PTGIS, HIC2, SLIT2, FBXL5, CFB, PTK2B, IQGAP2,
ABAT, MN1, TAX1BP3, ANKRD10, ADAM9, RBM47, PROM1, TYMS, TTC39A, SLC26A2, TPD52L1, RABGGTB, IDH3A, HSPA4L, OAT, CPD, RAB40B, KLHL24, ZNF91, PPP2R5E, HSPA6, NID2, ATP6V1C1, GEM, PLCB1,
MAPKBP1, P2RX1, KIF5B, PTP4A3, PLEKHF2, MEIS1, GPX3, SLC19A2, MSMB, AMOTL2, UAP1, TXLNA, MARCHF6, PDP1, TNS1, OGN, LPAR2, TRAPPC8, MYO5C, DPT, ARMCX2, THBS4, PPFIA1, NOTCH2NLA, SUCO,
ADNP, NPTN, MED13, CD9, LGALS8, PRKAR2B, MAN1A1, UGCG, SLC25A32, TPP2, CCL2, PAFAH1B1, RNF13, GATM, CHRDL1, IFI44L, AGAP1, SRPK2, CKS2, EIF2AK3, SLC38A6, NAA15, MMP2, RASA4, ZZEF1,
SFRP1, SLC1A3, MARCHF7, NCOA3, EFHD1, ACSL3, BEX4, NAMPT, GTF2B, CCL8, CREB3L2, H2AC6, MBTPS1, PHYH, TGFA, NCAM1, PRSS23, ST6GALNAC5, KANK1, SMCHD1, KLF10, CAV2, EPCAM, VPS13B

Decreased expression (250):
BPHL, MMP12, AQP3, S100A7, NRN1, LRP4, TYRP1, ETFB, DAXX, MAL, CXCL5, TUBB2B, CXCL14, TFF1, ENO2, SLC4A4, PRKCA, SERPINB6, SPINK5, PLK1, TCIM, TARP, DDX11, EIF2S3, FABP7,
GRB7, KRT13, CEMIP, SLC1A1, KRT1, IKBKE, COPS7A, EPHB2, GPA33, SLC39A8, SEMA5A, FCGBP, NVL, CRELD2, ATP10B, SLC5A6, LCP1, PECR, LEFTY1, MUC2, NEBL, IFITM1, FGFR3, PMP2, ADD3,
IL7R, XPO7, CEACAM7, S100A8, MAB21L2, OPHN1, PLP1, BAMBI, CLTB, RPP40, CXADR, SMAGP, SMARCD2, PTCH1, PI3, CRABP1, ACOX2, TPI1, L1TD1, SELL, MMP3, DSG1, NTS, FABP1, SELENBP1,
RCAN1, DDR2, AMACR, PDE4B, PEBP1, TCF7, BHLHE41, HEY1, PCSK1, DEFA5, SPRR3, ATRAID, CENPE, EFNA5, GATD3, GREM1, LINC00623, CRYBG1, PRKCQ, MRPS18B, TCTN2, NDRG1, SPINK4, LY6D, PITX3,
PCSK1N, RFC2, PRAME, MME, XIC, GSTZ1, CST7, NQO2, DHFR, ENO1, EIF4EBP1, CD1A, CD59, GANAB, SCD5, PTPRZ1, BMP7, PPBP, TUBB2A, IMPDH2, TCN1, COG4, REG1B, LYPD3, SLC6A8,
CPS1, NOX1, SRPX2, BCL11B, SDC1, PODXL, CEACAM5, SERPINB4, LORICRIN, DIAPH2, SERPINB5, CD3E, CLCA1, HLA-DRA, LGALS13, GPI, PTGES, KCNN4, GYPC, POPDC3, FCMR, LAMP3, RPL36, PSMD4, CREB3L1,
ROBO1, DEFA6, BEX3, WNT5A, PCYOX1L, F12, PDLIM1, KRT20, ADAT1, FOLH1B, G6PC3, DDIT4, GRIA1, IL2RG, S100B, TP53, TNC, PRODH, RPS6KA1, LCT, ANXA6, PGAM1, PADI2, LIG1, SLCO1B3,
EPRS1, SORBS3, HAL, MBOAT2, PPA1, GSPT2, RFNG, RBM34, DUOX2, ANKS1B, SPRR1B, PUF60, FOS, TPX2, PMEL, FUT3, HOXB7, DOK5, LAGE3, USH1C, LTB, ASF1B, ARSL, PGAP3, CDH17,
RNF128, CLCA4, CDCA3, MT2A, PITX1, KRT2, NDUFA9, ATP1A1, EDF1, RRM1, SRGN, SET, ADO, SLC2A5, DCHS1, FABP5, ALDOA, EDNRB, GLYAT, TAPBP, DMBT1, TRMT2B, BHMT, HFE, CD27,
RSL1D1, HSPA8, CCNF, CYP1A2, HLA-DRB1, PRKDC, CD1B, TRIM16, SIRT5, PACSIN3, TMEM45A, ECM1, RAPGEFL1, DSG3, SV2A, PSAT1, COX4I1, PAPPA, SLC2A1, DEGS1, CXCL12, DNAJC7, SLC12A2, EIF3K, DNTT

Link: https://ncbi.nlm.nih.gov/gene/554
